Nitazoxanide
Homo sapiens, Enrichr library LINCS L1000 Chem Pert Consensus Sigs

Set type: genes differentially expressed after treatment with a drug or compound
Resource: https://maayanlab.cloud/sigcom-lincs/#/Download

Up-regulated or higher (247):
ABCC3, ACADVL, ACKR3, ACOT9, ACSL1, ACTA1, ACTN4, ADAM9, ADAMDEC1, ADAMTS1, ADO, AGR2, AGRN, AHCYL1, AIM2, AKR1B10, AKR1C2, ALCAM, ALDH3A1, AMIGO2, ANXA3, AP2B1, APOD, ARMCX3, ASNS,
ASPH, ATP1A2, ATP2A2, ATP2B1, BASP1, BATF, BAX, BCAM, BCL2L1, BHLHE40, BHLHE41, BMP2, BRD4, C1QA, C1QB, CAMK2N1, CAPG, CBLB, CCL19, CCN2, CCR7, CD151, CD163, CD86, CD9,
CDC42BPB, CDKN1A, CHAC1, CHEK1, CHN2, CKM, CLDN7, CLU, COL9A2, COPA, CRISPLD2, CST3, CTSC, CXCL13, CXCL9, CYFIP1, DCPH1, DDIT3, DDIT4, DST, DUOX2, EBI3, EFHD2, EIF1AY, EML2,
ENO3, ENTPD1, EPHB2, EPS8L2, ETHE1, F2R, F3, FABP5, FABP7, FAM114A1, FASN, FBN2, FEZ1, FEZ2, FN1, FOSL1, FOSL2, FST, FSTL1, FUCA1, FUT8, G6PD, GPRC5A, GPSM3, GPX2,
GRN, GSDME, HACD1, HERPUD1, HHEX, HLA-B, HMG20B, HMGCS1, HMOX1, HOOK2, HSPA6, IGF2BP3, IGFBP4, IGFBP6, IKZF1, IL32, IL7R, INHBB, IRF8, IRS1, ITGB4, JAG1, JCHAIN, KCNJ2, KDM5D,
KRT14, KRT18, KRT19, KRT7, LAMB3, LARP6, LGALS3, LGALS3BP, LIF, LIMA1, LIPG, LMO4, LPAR1, LRP4, MAGED2, MAOA, MBOAT7, MET, MLPH, MME, MMP14, MS4A1, MT2A, MYBPC1, MYH14,
MYH2, MYL1, MYL2, MYO5C, MYOF, MYOT, MYOZ1, NAMPT, NAV2, NEBL, NRCAM, NT5E, OGFRL1, OLFM4, OLFML2A, OXTR, PACSIN3, PADI2, PALLD, PAQR6, PBX1, PBXIP1, PCK2, PDE4DIP, PDHX,
PHGDH, PHKA1, PKM, PLA2G2A, PLD3, PLEK2, PLPP2, PLPP3, PMAIP1, POPDC3, POU2AF1, PRNP, PSAP, PTN, PTPRC, QKI, RAB13, RAD23B, RASSF2, RBM47, RELB, RFTN1, RPS4Y1, RPS6KA2, RRBP1,
RTN2, S100A11, S100P, SAMD4A, SAT1, SCD, SFRP1, SIAH2, SLC39A6, SLC67A1, SLC7A11, SLC7A5, SLCO1B3, SORBS3, SOX9, SPATS2L, SPINT2, SPRY2, SQSTM1, SRGN, SRPX, STAB1, STC2, SYNM, TACSTD2,
TFF1, TFF3, TGIF1, TIMM9, TKT, TMEM94, TNFRSF10B, TNIP1, TNNC2, TPBG, TPD52, TRIB3, TRIM16, TTN, UGDH, UPP1, VDAC1, VEGFC, VWF, WBP2, XBP1, ZMAT3

Down-regulated or lower (239):
ABHD10, ADD3, ADGRG2, ADI1, AEBP1, AIFM1, ALB, ALDH1A1, ALDH1A2, AMMECR1, AQP3, ASRGL1, ATP5MG, AURKA, BTG3, C4BPA, CALD1, CCNA2, CCND3, CCNF, CD1E, CD200, CDC25A, CDC45, CDC7,
CEBPZ, CELSR1, CFAP20, CIAPIN1, CKB, CKS2, CLC, CLDN10, CLEC2B, CNOT4, COG2, COL10A1, COX7B, CP, CPE, CPT1A, CRISP3, CRYM, CYP4B1, DBF4, DCXR, DEFB1, DEGS1, DEPTOR, DLGAP5,
DNAJA1, DNAJA3, DNAJC9, DSCC1, DTL, E2F2, EIF4EBP2, ENC1, ENDOD1, EPHA3, EPHX2, EXO1, EXOSC4, EXOSC9, FASTKD5, FAXDC2, FEN1, FGB, FGG, FILIP1L, FMO1, FOLR1, G3BP1, GAL, GAS1,
GATM, GEMIN6, GLO1, GMNN, GRAMD1C, GRB7, GRWD1, GSTA1, GTPBP8, GTSE1, GUCY1A1, HERC5, HIC2, HMMR, HOMER2, HOXC10, HOXC6, HP, HTR3A, IFI44, IFI44L, IFIT1, IMPA2, ING3, INPP5F,
ISG15, ISYNA1, ITGB1BP1, KCNH2, KIF14, KIF20A, KIF2C, KIF4A, LAMA4, LEMD3, LEPROT, LIMS1, LSM2, LSM6, LTF, LY6E, MAF, MAGEB2, MCM10, MCM5, MFAP3L, MPZL2, MTERF3, NARF, NDC80,
NDNF, NDUFA1, NDUFA6, NDUFB6, NDUFB8, NDUFS3, NDUFV2, NFATC3, NFE2, NME4, NME5, NOX4, NPTX2, NR4A2, NUDT1, NUP93, NVL, OAT, ODC1, OIP5, PAEP, PCK1, PDLIM3, PDP1, PDZD2,
PDZK1IP1, PHACTR1, PIAS1, PLAAT4, PLK1, PLN, POLE2, POLE3, POLR2F, PPFIBP1, PPIF, PPP2R3C, PRAME, PRIM1, PRKAR2B, PRKCB, PRODH, PSMA7, PTGER3, RAD54B, RANBP1, RANBP6, RARRES2, RBMX, REEP1,
RGS4, RPS5, RRM2, RSAD2, RSRP1, SAR1A, SCAND1, SCGB1D2, SCGB2A1, SCGB2A2, SCO2, SERPINA5, SERPINF1, SERPINI1, SETD6, SFPQ, SIVA1, SLC25A5, SLC26A2, SLC34A2, SLC3A1, SLC44A4, SMC1A, SMC4, SNRNP25,
SNRPG, SNU13, SPC25, SPINK5, SPR, SRBD1, SRSF3, SRSF7, ST6GAL1, STMN1, STUB1, SUPV3L1, SUSD4, TACC3, TEX10, THAP11, THY1, TMEM164, TMEM45A, TMSB15A, TMX4, TRA2A, TRA2B, TRAPPC3, TREM1,
TRIB2, TSC22D2, TUBB4B, UBAC1, UFD1, UNG, UQCRB, VCAM1, VDAC3, WT1, XRCC6, YTHDF1, ZBTB20, ZC3HAV1
